Gene list: CPC006 RMGI 6H-BRD-A36630025-0.35
Species: Homo sapiens
Database: Enrichr library LINCS L1000 Chem Pert
Set type: genes differentially expressed after treatment with a drug or compound
Resource: https://clue.io/

Up-regulated or higher (104):
AAGAB, ABI2, ACAT2, AIF1, AKAP8L, ANK1, ANXA2P1, ANXA2P2, APBB2, APOE, ARHGAP33, ARHGAP35, ASB4, ATOSB, ATP2B3, ATP6V0A1, BCLAF1, C11orf71, CACNB2, CAST, CCL8, CD4, CD80, CIAPIN1, COCH,
COPS8, COPZ1, CTSE, CYLD, DBP, DENND3, DNAJC22, DPYSL4, DSN1, DTNA, EEF1D, EN1, FOXC2, GATA3, GNB1, HAB1, HAVCR1, HNRNPA3, HUNK, HUS1, IL6ST, IPO9, ITCH, ITGAE, ITIH4,
ITM2B, JMJD7, JPT2, KCNH4, KCNH6, KCNJ12, KCNJ16, KCNMA1, KIF18B, KRIT1, KRT16, LAMB1, LAPTM5, LHCGR, MAGOHB, MTOR, MVP, NPRL3, NR0B1, NR0B2, NRP1, NRXN2, NRXN3, PALB2, PDE4DIP,
PDE7B, PGAM1, PHC1, PHKB, PIGF, PIN1P1, PLCB3, PPFIBP2, PPIA, PPP2R5D, PRCP, PRDM2, PRPF18, PTMA, PTPRF, PYY, RGS2, RRAGA, RTN3, SHTN1, SOS2, SRCAP, TAOK2, TCP10L3, TCP11L1,
TICAM1, TM9SF1, UBE2C, ZNF329

Down-regulated or lower (72):
AAK1, ABHD2, ACTL7A, ADK, AK2, ALX1, APOC4, ARHGAP33, ARPP19, ASGR2, ATP5F1D, BAD, BAMBI, BCAN, BRCA2, BUB1, CACNB1, CACNG4, CASKIN2, CD28, CD55, CDH10, CEP85, CLEC7A, CLN3,
COMT, CSGALNACT2, CTTN, CUL9, DDR1, DNTTIP2, EBLN2, EFHD1, EGR1, EIF2B3, EIF4B, EIF5A, FDFT1, FPGS, GAA, GALE, GET1, GHRHR, GIT2, GM2A, HAUS5, HBB, HEATR1, HSPB1, IGSF9B,
ITSN1, KAT6A, KIF2C, KLHL21, LAMB4, LRP10, LSR, NFKBIA, NUP62, PPID, PTK2B, PTPN13, RAC2, RNASEH2A, SKIC2, SLC30A10, SLC38A6, STAT5B, STX1A, UBE2J1, UTP25, ZNF862
